Set: Aid Key Regulator Erythroid GSE88841 1
Species: Mus musculus
Database: Enrichr library RNAseq Automatic GEO Signatures Mouse
Study: GSE88841
Set type: genes differentially expressed between conditions of a GEO RNA-seq study

Up-regulated or higher (250):
4833439L19Rik Abcb4 Abcg4 Add2 Ahsa1 Ahsa2 AIM1 Aldh1a7 Alg8 Ank1 Anxa6 Aqp1 Atp1b2 Banp Bcl2a1b Bsdc1 Btaf1 Bub1b Ca1 Ca2 Cacybp Cars1 Casp3 Ccar1 Ccdc25
Ccnd1 Ccnd2 Ccne2 Ccng1 Cd52 Cd74 Cdc6 Cdca3 Cdv3 Chek1 Chordc1 Chtf8 Ckap2l Cmpk2 Cnot4 Coxfa4 Cpap Creld2 Ctss Dcun1d2 Ddx31 Ddx4 Dhtkd1 Dnaja1 Dnaja4
Dnajb1 Dnajc21 Dusp6 Dynll1 Dynll2 Ebi3 Eif4ebp3 Entr1 Ermap Exog Fam174b Fam78a Fam98a Fbxo7 Fcrla Fkbp4 Fubp1 Gapdh Gapdh-ps16 Gars1 Gas6 Gem Get1 Gfi1b Gid4
Gle1 Gm10145 Gm12070 Gm12185 Gm12435 Gm15459 Gm15542 GM20425 GM21962 Gm35106 Gm6210 Gm7332 Gm7336 Gm8355 Gm8624 Gna15 Gpr171 Gtse1 Gvin1 H2-Aa H2-Ab1 H2-Eb1 H2-K1 H2-Q6 H2aj
Hba-a1 Hbb-bs Hemgn Hepacam2 Herpud1 Hmmr Hspa13 Hspa4l Hspa5 Hspa8 Hsph1 Hyou1 Icmt Ide Ier5 Ifi205 Ifi47 Igf2r Ighg2b Ighm Igkc Igtp Iigp1 Il1rl1 Il21r
Ints3 Ints8 Irf4 Irf7 Irf9 Irgm2 Itsn1 Khdrbs3 Kif18b Kif23 Kif2c Klf1 Kpna2 Lamtor3 Lmna Lsp1 Ltb Luc7l Ly6c2 Ly6d Manf Map2k1 Mapk14 Mccc1 Mcm10
Mettl16 Mki67 Mlec Mns1 Mrps6 Msl1 Mtmr4 Mtrf1l Mycl Nbn Ncapd2 Npepps Ntaq1 Nxf1 Opa3 Ovca2 P4ha1 Pcbp1 Pcnp Pde4dip Pdia4 Pdxk Phka2 Pklr Plbd1
Plin2 Pls1 Polb Pold3 Ppid Prc1 Prmt2 Prpf3 Rangap1 Rap1gds1 Rbbp5 Rbm12b1 Rhd Rhob Rnf181 Rpl10 Rpl7l1 Rps2-ps10 Rtp4 S2bpcox16 Safb Samd1 Samd9l Sdc1 Sdf2l1
Sfpq Shisa5 Ska2 Skp2 Slamf8 Slbp Slc15a4 Slc38a5 Snrpg Spcs2 Spta1 Srsf10 Srsf11 St3gal5 St7l Stat1 Stip1 Strbp Sytl4 Tada2b Taf12 Tardbp Tbc1d31 Tbl2 Tgtp1
Tgtp2 Tmem214 Tmem260 Tmsb10 Top1 Tra2a Tra2b Trmt1l Ttc3 Tubb4b Tubgcp4 Ube2s Ube2z Ubxn4 Uhrf2 Uimc1 Vps4a Xaf1 Xbp1 Rad51 Ybx3 Ywhah Zcchc17 Zfp110 Zfp984

Down-regulated or lower (250):
1700025G04Rik, 2410002F23Rik, 9030619P08Rik, Aatk, Abca4, Abcb1b, Abcd2, Abhd17b, Accs, Acp3, Acsl4, Adgrl4, Adss1, Agtpbp1, Aicda, Ak1, Alcam, Aldh1b1, Ankrd28, Arhgef28, Arid5a, Arid5b, Arx, Asah1, Atp8b4,
Atrnl1, B4galnt4, BC048403, BC064078, BC067074, Bcap29, Bcl3, Bhlhe40, Bicdl1, Bkgd, Bmp2k, Bmpr1a, Bnip5, C1qtnf6, C1rb, Card9, Casp4, Ccdc122, Ccl9, Ccng2, Ccnj, Cd59b, Cdk6, Cenpb, Chil3,
Chil5, Chrnb2, Chst15, Cirbp, Clca3a1, Cldn5, Clec7a, Clstn3, Cmah, Cnot6l, Col18a1, Col4a1, Col4a2, Cpt1a, Cracd, Crebrf, Csf2rb, Csf2rb2, Csf3r, Csgalnact2, Ctsa, Ctsg, Dhx40, Dock9, Dtx3,
Lbp, Emilin2, Eno1b, Exoc3l2, F13a1, Fam117a, Fam169a, Fam204a, Ffar2, Fgfr1, Flot1, Flot2, Fmo1, Frmd6, Fus, Fut8, Fzd6, Galnt6, Ghr, Glul, Gm12481, Gm12751, Gm13394, Gm2810, Gm28437,
Gm5641, Gm5829, Gm6649, Gp1ba, Gpc1, Gpcpd1, Gpr160, Haghl, Herc3, Hivep2, Hnrnpdl, Hp, Hsd3b7, I830077J02Rik, Idi1-ps1, Ifitm1, Igf1r, Igsf10, Il1r1, Il6st, Inpp5f, Itga2b, Itga6, Jak3, Jam2,
Kcnk5, Kdm5a, Klf7, Klrb1a, Klrb1c, Ktn1, Lama5, Lamp2, Ldhd, Lpcat2, Lratd2, Man1a, Maoa, Mctp1, Mettl27, Mical1, Mmp14, Ms4a6c, mt-Nd5, Muc1, Muc13, Myof, Naprt, Nav1, Ncam2,
Nhsl2, Noct, Nopchap1, Npdc1, Nt5dc1, Nxpe5, Pak6, Palm, Paox, Pbx1, Pbxip1, Pcdhga8, Pcdhgb7, Pclo, Pde2a, Pdgfrb, Pdk1, Pecam1, Pianp, Pign, Pim1, Pim2, Plcl1, Plppr3, Plxnb2,
Pnrc1, Prom1, Prtn3, Ptk7, Rab44, Rarb, Rasgef1b, Rgs7bp, Rhoj, Rnase4, RP23-316L10.2, Rpl10-ps3, Rps6ka3, Rsbn1, Rsbn1l, Rtraf-ps, S100a8, S100a9, Samsn1, Scarf1, Scd1, Selp, Sema3d, Sema4d, Sema6b,
Sema7a, Sh3bp5, Shisa7, Skil, Slc16a9, Gda, Slc28a2, Slc30a4, Slc38a6, Slc39a8, Slc44a2, Slc4a7, Slc4a8, Slc7a8, Slc9a2, Smim3, Snx18, Snx24, Socs3, Sorbs2, Srcin1, Srgap1, Srl, Srsf5, Ssh3,
Synpo, Tasor, Tgfbi, Tgm1, Tha1, Tjp1, Tmc4, Tmem215, Trf, Trim30b, Trp53inp1, Trpc2, Vamp1, Vit, Vldlr, Wfdc17, Wls, Zc3h12b, Zc3h6, Zfand1, Zfand5, Zfp518a, Zfp696, Zfp945, Zkscan2
